Screen: Regulators of autophagy in MEF, Starvation
Species: Mus musculus
Database: BioGRID ORCS
Description: Cas9 MEF cells expressing a tagged autophagy reporter (pHlurin-LC3-mCherry) were transduced with  the genome-wide gRNA library and starved. Cells with a high pHluorin/mCherry ratio, indicating the impairment of autophagic flux, were enriched and next-generation sequencing (NGS)  was used to identify integrated gRNA region which identified 1303 genes  involved in autophagic activity in two replicate experiments
Cells: MEF (Embryonic Fibroblast Cell Line)
Setup: Timecourse, 24 Hours, Starvation
Phenotype: autophagy
Library: Mouse improved genome-wide library v2 (CRISPRn, knockout, Cas9)
Format: Pool, phenotype screen
Genes scored: 698
Study: Yazawa R (2019), PMID 31253397

Hits (684):
Slc7a14, Nf1, Taf10, Rab20, Adra1a, Becn1, Mapk7, Serpina3f, Serpina3c, Flna, Itgb1bp2, Tbc1d1, Wrn, Rb1cc1, Cfap96, Psg22, Lama5, Atg12, Mfap5, Catsper1, Wfikkn2, Slc5a8, Dsg1a, Atg7, Opn4,
Rims2, Tas1r3, Fam174a, Mobp, Ncam2, Cd164, Pygl, Fryl, Zan, Pmp22, Atg5, Hfe, Rnf17, Cct8l1, Igfbp7, Lpcat1, Fbxl6, Lrrc66, Smarca2, Cenpv, Sap25, Rrbp1, Tnfsf13b, Dlec1, Vax2,
Vegfa, Gcat, Dkk1, Inhba, Kif7, Xbp1, Prr15l, Sema6a, Kctd5, Hhla1, Snx17, Gm4861, Pdcd10, Dck, Cbx6, Zfp846, Rbmxl2, Tmem196, Lrrc17, Zfpm2, Ankrd12, Pgr15l, Kcnc2, Cap2, Ccdc97,
Rps6ka1, Zmynd15, Klhl11, Sprr2d, Gas1, Robo1, Atp4a, Dclk3, Cd209b, Prdm12, Steap1, Sertad1, Nr2e1, Sorcs2, Hyal4, Heph, Rybp, Osbpl6, Atg4b, Rhof, Prtg, Bex1, Mthfs, Mthfsl, Bst1,
Fam120c, Greb1, Coa8, Dntt, Stard6, Pramel27, Smim1, Txndc12, Spock2, Afg3l1, Pomt2, Ceacam9, Krtap7-1, Idi2, Gja4, Wnt5b, Rras, Nphp1, Slc23a2, Krtap13-1, Eepd1, Cbr4, Nnat, Il4i1, Tmem179,
Plcb4, Zfhx3, Kcnq4, Mylip, Irak1bp1, Ust, Psd4, Rxylt1, Lpl, Pou2af3, Fabp3, Tapbp, Foxn1, Tspo, Rnf20, Ppp1r16a, Siah1b, Cldn13, Nkx1-2, Teddm1b, Sirpb1b, Gpr153, Mab21l3, Npvf, Letm2,
Tmem14a, Wfikkn1, Vmn2r111, Abraxas1, Vmn1r72, Gal3st1, Cd200l1, Prickle2, Cep126, Vmn2r61, Fabp6, Il2rb, Vmn1r76, Jade3, Qtrt1, Mta3, 1700102P08Rik, Spsb4, Ret, Kcna1, Grina, Hcrtr2, Crybb1, Pcdhb2, Chrna10,
V1rd19, Hes2, Ltf, Tln2, Blvrb, Epg5, Cggbp1, Fcrla, Apoe, Abcg1, Dnlz, Tsc2, Ndnf, Prss33, Cep290, Abi3bp, Adap1, Tktl2, Slc4a4, Tbx5, Pcdh17, Trp53i13, Maob, Hnf1a, Ubap1l,
Cds2, Vgll2, Serpinb2, Plekhm2, Pgam2, Cop1, Masp1, Bhmt2, Sgta, C2cd4d, Orm2, Ddr2, Ptprg, Cby1, Dguok, Pofut2, Riox1, Pex11g, Slc19a1, Atg16l1, Pdlim4, Fyn, Inhbe, Fpr-rs3, Vps37c,
Ms4a6d, Zfp595, Parp6, Sbk1, Tsc1, Ppme1, Coq8a, Mep1a, Mb21d2, Ap1g2, Tsga10, Dusp9, Ifna15, Ripor3, Cask, Ctdsp2, Actrt3, Tyk2, Golgb1, Nr4a3, Cygb, Zng1, Nip7, Kctd11, Itgbl1,
H2-Eb1, Tex36, Kmo, Llgl1, Atg3, Vmn1r5, Mocos, Rdh14, Slc12a9, Celf3, Cryba4, Tm7sf2, Errfi1, Zbtb32, Dclk1, Rorc, Rin2, Lmx1a, Cd200r2, Abca8a, Gm8439, Spryd7, Atg9a, Psme4, C2cd4b,
Sh3gl2, Pax9, Wdr13, Shisa5, Rnf7, Ces2g, Fbn1, Sema6c, Ubqln5, Socs6, Med18, Rtn1, Asah2, Slc6a3, Phf14, Dppa5a, Dpp9, Flt4, Fbxo34, Cyp4a12a, Dpy19l2, Ttll11, Cttnbp2, Pipox, Inf2,
Slc10a1, Tbc1d20, Slc5a5, Sypl1, Tnfsf8, Cndp2, Rbm44, Scn1b, Irf1, Nek7, Dctn2, Dyrk2, Klhl13, Pcdh1, Mafa, Vsig2, Ubap2, Rab28, Rab11fip4, Ugt1a10, Kif17, Limk1, Nucleolin, Ltbr, Sema4b,
Cryga, Usp29, Pomc, Disc1, 1700001J03Rik, Sct, Gda, Tab1, Aldh8a1, Themis2, Neil3, Pwwp4a, Pwwp4b, Chst8, Kel, Tpgs2, Sall3, Pcdhb19, Apoc4, Il1r1, Mia2, Abcb6, Cfap47, Rspry1, Nipsnap3a,
Piwil4, B3galnt1, Jpt1, Dnah7a, Klk4, Ndufs4, Rnaseh2b, Grap2, Snapc2, Kcnj6, Cd14, Tpmt, Tlx3, Pex16, Cnn1, Cldn5, Alpk2, Cdk9, Hsd17b2, Tcf7l2, Cwh43, Slc25a37, Pcdhb8, Agrn, Twf2,
Elob, Nox4, Ca6, Mtmr3, Astn2, S1pr2, Mycbp, Wnt16, Stpg2, Kdm1a, Nrgn, Chadl, Prps2, Ly6e, Fam117a, Sec22a, Glp1r, Rasl11a, Fut9, Klk1b1, Lin7a, Sufu, Lap3, Serpina3j, Nedd4l,
Tas1r2, Hunk, Fmo4, Epb41l3, Ctps2, Rpusd2, Ctsr, Wdfy1, Rsrc2, Kl, Slc34a3, Cd59a, Bco2, Numbl, Krtap19-9b, Lypd1, Stt3a, Inppl1, Golim4, Thrb, Pla2g15, Zpbp, Atg13, Slc39a9, Nynrin,
Gjc1, Dnajb8, Dbx2, Vill, Trappc8, Pigp, Crx, Noct, Scamp1, Nudt13, Krt39, Cluh, Camta2, Sowahb, Scp2, D430041D05Rik, Cyfip2, B4galnt4, Rrh, Cdk13, Tbc1d5, Gata6, Wdr62, Rassf8, Paip1,
Myh4, Mmut, Cd209g, Cd209f, Ccdc91, Tcea1, Serpina9, Phip, Itpr3, Eml2, Cnot2, Cd151, Ccdc120, B3gnt1, Zfp521, Ubp1, Tmem214, Tert, Map3k20, Xkr8, Wipi2, Wdr27, Upp1, Ube2e3, Ttll5,
Tmem127, Syt13, Stat2, Slc16a5, Slc16a12, Setdb1, Sema3b, Sac3d1, Rln3, Rgs14, Prss23, Phex, Nucb1, Nktr, Myt1, Melk, Mapk4, Map3k15, Mad2l1bp, Impg1, Hlcs, Hebp2, Gsg1l, Mageb6b1, Entrep1,
Saxo1, Fa2h, Eng, Col14a1, Ces2b, Arl13b, Add1, Bltp2, Zranb1, Zfp85, Zfp82, Zfp273, Zbtb8b, Wnt2b, Wap, Vps11, Vim, Vcan, Vasn, Vamp4, Utf1, Usp28, Urm1, Unc119, Ugt8a,
Ubn1, Tspan7, Trim43a, Traf3, Tmx1, Tmem87b, Tmem242, Tk1, Timm17b, Timd4, Tie1, Tgfbrap1, Tex28, Dynlt4, Taok1, Synpo2, Susd1, Styx, Stk38, St7l, Spesp1, Spdef, Sp4, Sorcs3, Mtcl1,
Snx5, Sncg, Smpd3, Smim22, Smg6, Slc46a1, Slc40a1, Slc2a6, Slc25a12, Slc1a7, Slc16a3, Setbp1, Septin10, Sbf1, Saa2, Saa1, Rtp4, Rps6ka4, Rhox6, Rgs9, Rbp3, Rasl10a, Qdpr, Ptpn5, Ptgds,
Pten, Prrc2a, Ppp6r3, Plpp1, Pitpnm3, Pik3r2, Pfkfb4, Pcdhb21, Pcbp2, Papss1, Acp7, Nhlh1, Ngfr, Nfu1, Nfe2l3, Neurog1, Neu1, Mroh1, Mocs2, Micu3, Mcoln1, Mcat, Mapre3, Ltb, Lnx1,
Lctl, Klc3, Kcnk2, Kcng1, Kcna2, Itgb7, Ifitm6, Ifi27l2a, Htr2c, Hspb1, Hsd17b1, Hp, Hoxc8, Gxylt2, Grin3a, Gnai2, Gna13, Ldc1, Gm815, Gm5414, Gm4871, Glb1l2, Gcnt2, Gabrr2, Cmtr1,
Fndc7, Fibin, Atosb, Fam151a, Engase, Efna1, Dpysl3, Mucl3, Dnaaf1, Dhx29, Dgki, Deaf1, Dcun1d3, Dcaf12l2, Dbt, Cyp26a1, Cxcl14, Creld2, Creld1, Creb1, Cpa5, Coro6, Cops7a, Clic6, Clic1,
Clec4n, Cldn3, Cers5, Cep68, Celsr1, Cdh11, Cdcp1, Cdca4, Cd244a, Cd22, Ccl3, Ccdc177, Cbln2, Capn5, Calm1, Brs3, Brca1, Bcat2, Bcas1, BC049715, Arhgef6, Arhgef18, Anxa8, Actrt1, Acin1,
Acaca, Aamp, Jhy, 4930513O06Rik, Khdc4, Gpr15lg, 1700018F24Rik, Clmb, 1110065P20Rik
